# CSNK1E knockdown 96h MCF7

Organism: Homo sapiens
Source: Enrichr library L1000 Kinase and GPCR Perturbations
Set type: genes differentially expressed after knockdown, knockout, mutation or overexpression of the named gene
Resource: https://clue.io/

Up-regulated or higher (300):
ABHD18, ACTG1, ACTL7A, ACTR5, ADAM18, ADAP2, ADCYAP1R1, AGRP, ANKRD17, AOC2, APOE, APOO, ARHGEF2, ARL4D, ARR3, ASCL3, ATP10A, ATP1B2, BAGE, BBS9, BCAN, BCAP29, BRINP2, BTG4, BTN2A1,
C11orf58, C1orf56, C8orf44, CA8, CACNA1B, CADM1, CALML3, CAMK2A, CASP9, CCDC15, CCDC30, CCPG1, CD300C, CDC40, CDH1, CDH12, CEACAM4, CFAP74, CHRM3, CLN8, CLOCK, CNOT4, CNR1, CNTN2, COG5,
COIL, COX6C, CPLANE2, CROCC, CRYBA1, CSHL1, CST8, CTSV, CYP2C19, CYRIB, DCT, DDX1, DGKG, DHX35, DKFZP547G183, DNAH17, DNAI1, DNAI4, DOCK1, DSG3, DSN1, DSTNP2, ECHDC3, EFNA5, EFR3B,
EIF3I, EIF3M, ELL, ENDOU, EPB41L5, EPHA3, EPS15L1, FAAP24, FAM107A, FAM20B, FARP2, FEM1C, FLCN, FOXJ1, G3BP1, GABRB2, GARRE1, GAS6, GBX1, GCKR, GH2, GPC1, GRIN2C, GSTA3, GVINP1,
HBB, HNRNPUL1, HPR, HPS1, HR44, ICAM1, IFT122, IL1A, IL1RAPL1, IL1RN, IL26, IL33R, INE1, ISG20L2, KIAA0485, KIF17, KIR2DS3, KIR3DL1, KLHL28, KLHL35, KLRD1, KRT38, LAMA1, LAMP2, LGALS9,
LGI2, LIN7C, LOC100272228, LOC647070, LOC729164, LPAL2, LRRC36, LRRC40, LTN1, MAMLD1, MAP2K5, MBD4, MC5R, MDN1, METAP2, MFAP1, MGAT5, MGRN1, MKLN1, MMP11, MRPL24, MRPS12, MRPS18B, MTREX, MUS81,
MYO10, NAB2, NCALD, NCF2, NDUFAB1, NKX3-2, NOS1, NPAS2, NPHP1, NR2C2, NTRK3, NUCB2, OCRL, OPRK1, OR7C1, OSBPL1A, P4HB, PAM16, PDE4C, PDHX, PER1, PFDN6, PGK1, PHIP, PI3,
PIK3C2A, PKNOX2, PLAAT2, PLCH1, PNOC, POFUT1, POLR2J4, POLR3E, POP1, PPID, PRAMEF12, PRPF3, PRPF31, PRR14L, PRRC2A, PSG11, PSMC6, PTDSS2, PYGO1, RAB11FIP1, RAB8B, RANBP9, RFC1, RIOK3, RNF167,
RPA4, RPGRIP1, RPGRIP1L, RPL13A, RPL24, RPL3, RPL8, RPS16, RPS2, RPS23, RRN3P1, RUNX1, RUVBL2, RXRB, RYR2, SCAND2P, SCCPDH, SCIN, SEMA3G, SEPTIN2, SGK1, SH2D1A, SHPK, SHTN1, SIGLEC7,
SLC25A32, SLC25A6, SLC27A3, SLC38A10, SLC43A3, SLC4A1AP, SLC4A5, SLC67A1-AS, SLC6A7, SMAD5, SNX29, SOX3, SRGAP3, ST8SIA5, STX1A, SUGP1, SYF2, SYT12, TAF4B, TBL2, TBX5, TCF12, TCP11, TESK2, TF,
TMEM74B, TNFSF14, TOB1, TPD52, TPSG1, TRIM23, TUB, TULP2, TVP23B, UBE2H, UBE2K, UBE3A, UBR2, UCHL5, ULK4, UNC5C, URB1, USP2, UTY, VPS53, VRK3, WDR46, WDR76, WNT2B, WNT6,
WRN, WWC3, YIF1A, YWHAH-AS1, YY1AP1, ZBTB22, ZC3H7A, ZC3H7B, ZCCHC4, ZCWPW1, ZGPAT, ZIC3, ZIM2, ZNF10, ZNF134, ZNF277, ZNF280A, ZNF337, ZNF44, ZNF451, ZNF500, ZNF551, ZNF573, ZNF614, ZNF654

Down-regulated or lower (300):
TNS4, LILRB2, CYP3A4, KDELR3, TFAM, TONSL, CDKL5, PCDHGA11, UBE2A, OR1G1, H1-1, EEF1AKMT2, SENP5, VPS33A, RHCG, LMO7, SLC2A4, HTR3B, HTR1D, CHML, ARID4B, PCDHGB6, IBSP, NAA80, TIMM23,
ASIC4, KIN, LOC254896, TEX13B, ICMT, PCIF1, OR7A5, ENOPH1, FABP2, JAK3, SAA3P, PSD4, OGG1, TMEM109, MAPKAPK5-AS1, SULT4A1, LRRC31, NMRK2, XPNPEP1, BORA, TLX1, CRHR2, SQSTM1, RRP1, SCN5A,
CAD, ACTR1A, DOK4, MAP7D3, CFAP410, MNMIP1, LYPLA2, H4C2, EHBP1L1, ZSWIM8, MIA2, YY2, PAWR, KPNA2, IKZF4, POU3F4, CNTNAP2, MYL3, CLDN9, MLYCD, TBC1D29P, EHMT2, CCDC86, FLT3LG, PARD6B,
DMWD, ERGIC3, PIN1P1, IFNA17, SBSPON, KIF24, IL5, OSGIN2, DOC2B, PIWIL1, IL13, RND2, KSR1, ASL, DHFR, PNMA2, MYF6, SSTR5, KNL1, SNTB2, SH2D3A, NCLN, H4C6, LHX5, AANAT,
MTHFR, MTSS1, SLC22A17, DHPS, LIME1, KCNC2, RND3, HEYL, CCDC28B, IL36A, TROAP, ZBTB7C, SMIM2, SENP3, ITGA2B, SLC29A3, MAG, KCNJ13, POMT1, USP49, TBKBP1, EPN1, ANAPC1, PRND, GPR137,
PABPC1, N4BP2L1, SLC37A1, SUMO2, KIF1C, NAGLU, MAGOH2P, RECQL5, HDGFL3, KIR3DX1, PAQR4, ASIP, DUX1, ENTPD2, SCN11A, PIK3R2, BAIAP2L2, HPSE2, DUOX1, SIGLEC8, AKIRIN2-AS1, NCAPH2, OR5I1, BMP3, ARHGEF1,
EMILIN1, AGMAT, CA5B, SMG9, MRM1, IQCC, NFKB1, GNAT1, NCAPH, HNF1B, PIGL, OLAH, NECTIN1, PLK4, SLC7A1, MTHFS, NSMCE4A, NKX2-8, MIF, PROSER1, ONECUT1, EPM2A, EXOSC1, PCMT1, HAND1,
TEX30, INSRR, UCP3, FHOD1, KLHL36, DCLRE1A, RPS29, POU6F1, PICK1, KLHL7, DCUN1D1, TRGV5, ACKR1, TAF1, IGH, MNAT1, OTULINL, BDH1, RPS13, EXOC6B, CYLC1, HACD3, ZFP30, TRAF1, MCM4,
ZDHHC3, ABCB8, GADD45GIP1, ACBD4, PPP3CB, APBA1, HPS6, PDLIM7, GAPDH, ZFR2, E2F1, IL12B, RTEL1, POU3F1, FBP2, SMC4, LOC100131532, FIRRM, LARGE1, DDX19A, NIN, SLC22A2, SP3P, C1orf159, NABP2,
SPATA31C2, USH2A, ABCB6, CDH20, ARMC7, FPGS, FZR1, DOCK5, LAG3, PHLDB1, DMC1, SMARCAL1, SSR1, SRM, EXOC7, IFNB1, PDX1, MYH14, PPP2R2B, GARNL3, IFNA5, HROB, LYPLA2P1, HOXC11, CYCS,
BRF1, INHBB, MIS18A, ZSCAN32, TMEM106C, NUFIP1, ADM2, LRRC14, CHD5, TBX4, PCYT2, CCL16, PDE6A, NT5C, NSUN7, ATP6V1D, HECW1, NAA16, OR3A1, GSTK1, TACC3, ANKRD12, ARHGAP24, RNASEH2A, UTF1,
LOC399904, GBF1, KPNA3, PLPPR3, SOX1, ADAMTS20, UBE2D2, AMT, ARAP3, ASXL1, CHRNA4, DCAF15, DNAJC9, H2AX, VPS33B, DPH5, STMN1, DIAPH3, SLC9A3, SGCA, CACNG5, CPNE6, AVL9, NRDE2, CD38
